Organism: Homo sapiens
Source: Enrichr library LINCS L1000 Chem Pert Consensus Sigs
Set type: genes differentially expressed after treatment with a drug or compound
Resource: https://maayanlab.cloud/sigcom-lincs/#/Download

Up-regulated or higher (243):
ABCA12, ABCC1, ABCC2, ABCG2, ABLIM1, ACOX2, ACTN1, AHNAK2, AKR1B10, AKR1C1, AKR1C2, AKR1C3, ALDH3A1, ALDH3B1, APOC1, APOE, AQP9, ARHGEF2, ARL8B, ASS1, ATIC, ATP9A, AVL9, AVPI1, BCL2A1,
BEX3, BHLHE40, CALML5, CAMK2N1, CCL20, CD55, CEBPB, CELF2, CES1, CHI3L1, CHP1, CHPT1, CHST15, CKAP4, CLCN3, CLGN, CSTA, CSTB, CTSB, CTSL, CTTN, CXCL1, CXCL2, CXCL3, CXCL5,
CXCL8, CYB561, DCLK1, DDIT3, DDIT4, DDX21, DHCR24, DNAJA3, DUSP4, ELOVL6, ENO2, EPHX1, EREG, FAM171A1, FCGBP, FOSL1, FOSL2, FTH1, G6PD, GATA3, GCLM, GDF15, GPM6B, GPX1, GPX2,
GPX4, GRB10, GSDME, GTPBP2, HACD1, HAL, HGSNAT, HMGA2, HMGCS1, HMOX1, HPCAL1, HSPA5, IDE, IDH1, IER3, IFI27, IGFBP6, IL13RA2, IL1RN, IL32, IRS2, JAG1, JUN, KLHL21, KLK10,
KLK6, KLK7, KRT1, KRT14, KYNU, LAMC2, LAPTM4B, LCN2, LRRC8B, MACF1, MAFF, MAFG, MAMLD1, MAP4K4, MAST4, ME1, MICAL2, MLLT11, MLPH, MMD, MOCOS, MSLN, MUC16, MUC5B, MVP,
MYOF, NAMPT, NAV2, NEBL, NEFH, NEFM, NFKBIA, NPC1, NQO1, NR4A2, NRCAM, NTRK2, OPTN, PCK2, PDE4B, PDE8B, PDGFA, PDZK1IP1, PER2, PFKP, PGD, PHLDA1, PHLDA2, PI3, PIR,
PLAUR, PLIN2, PLPP2, PMP22, POGK, POPDC3, PPFIA1, PRKCA, PRKCH, PRNP, PRUNE2, PTGS2, PTX3, PUS7, PYCARD, PYGB, RAB32, RAB5IF, RBMS1, RELB, RGCC, RGS20, RHOF, RIPK2, RNASE1,
RORA, RPS6KA2, RRAS2, S100A7, S100A9, S100P, SAT1, SCAND1, SCD, SDCBP, SERINC5, SERPINB2, SERPINB3, SERPINB4, SERPINB8, SLC2A3, SLC35G2, SLC39A8, SLC3A2, SLC67A1, SLC6A14, SLC7A11, SLC7A5, SLCO1B3, SLPI,
SMAD2, SMOX, SNAP25, SOD2, SOX9, SPP1, SQSTM1, STEAP1, STMN2, SVIL, SYT1, TACSTD2, TALDO1, TARBP1, TFF1, TIPARP, TKT, TM4SF1, TNFAIP3, TNIK, TRIB1, TRIB3, TRIM16, TRIM37, TSC22D1,
TSKU, TSPAN4, TXNRD1, TYMP, UBR4, UCHL1, UGDH, UPP1, VAT1, VEGFA, VSNL1, WASHC4, WWOX, XBP1, ZC3H12A, ZFAND5, ZFP36, ZFP36L1

Down-regulated or lower (244):
ABCA8, ABCC5, ACTA2, ADA, ADD3, ADH1B, AKAP7, AKAP8L, ALDH1A3, AMIGO2, ANGPT1, ANKMY2, APOBEC3G, AQP1, ARL3, ATP10D, ATP5PF, AURKA, BAD, BGN, BIRC5, BLNK, BNIP3, BRD8, BST2,
C7, CALCA, CALCOCO2, CALR, CAPZA2, CASP2, CAV2, CCN1, CCN2, CCNG2, CD200, CDKN2A, CDKN2C, CDKN3, CFH, CHEK2, CILP, CITED2, CLIC2, COL1A2, COL3A1, COL4A1, COL4A3, COL5A2, COMMD8,
COMP, CREB1, CRLF1, CSRP2, CTSZ, DACT1, DCK, DDB2, DEPTOR, DHRS11, DHX29, DLGAP5, DPT, DSE, E2F2, EAPP, ECI2, EDN1, EDRF1, EED, EFCAB11, EFEMP1, ENPP2, EPB41L2, EZH2,
F2R, FABP4, FABP6, FAM117A, FAM13A, FAS, FBLN1, FBLN5, FBXO3, FGFR3, FGL2, FHL1, FILIP1L, FSTL1, FXR1, FZD2, G0S2, GATA2, GBA3, GNA11, GOLM1, GPATCH8, GSTM3, GZMA, HAPLN1,
HAT1, HAUS3, HILPDA, HMGN3, HOXB2, HOXB6, HOXB7, HOXC10, HOXC6, HS3ST1, ID2, IDO1, IFIT1, IFT25, IGFBP3, IGFBP5, ING3, ITGB3BP, ITM2C, KIF20A, KRT19, LAMA4, LANCL1, LAP3, LBH,
LEF1, LHFPL6, LIG1, LIMA1, LMO2, LRPAP1, LSM3, MAGEA12, MAGEA3, MAGEA6, MAP3K7CL, MDFIC, METAP2, MFAP4, MGP, MICB, MOB4, MPC2, MRFAP1L1, MRPS16, MYCBP, NARF, NCAPG, NDC80, NDUFA5,
NFATC3, NMU, NOTCH1, NR3C1, NUDT1, NYNRIN, OLFML3, P3H2, P4HA1, PCOLCE, PDCD4, PDGFRA, PEG10, PLAAT4, PLAC8, PLOD2, PLPP1, POLB, POSTN, PPP1R3C, PRKAR2B, PROM1, PSMB3, PTCH1, PTGIS,
PTPN13, PTTG1, PXMP2, RAB11FIP1, RARRES2, RELN, RETREG3, RGS2, RPA1, RPA3, RPS6KA5, SCAF11, SDC2, SERPING1, SESN1, SKP2, SLBP, SLC1A1, SLC26A2, SLC3A1, SLIT2, SMARCC2, SMCHD1, SORL1, SPAG4,
SPARC, SPINK1, SRP54, SSBP2, STMN1, SUMO1, TAGLN, TCF4, TFF3, TIMP3, TMEM106C, TMEM14A, TMEM70, TMPO, TMT1A, TNFSF10, TPM2, TPRKB, TRAPPC2, TRPM4, TSPAN12, TSPAN13, TSPAN6, TUT4, TWF1,
TXNIP, UAP1, UBL5, UCP2, VCAN, VRK1, VTCN1, YES1, ZBTB18, ZDHHC17, ZNF177, ZNF211, ZNF304, ZNF329, ZNF415, ZNF468, ZNF586, ZNF83, ZSCAN18

Set: CIL56
